Organism: Mus musculus (genes given as human orthologs)
Source: ChEA3 benchmark signatures
Content: genes that go down after a single transcription factor is knocked out, knocked down or overexpressed (GEO study)

Genes (201):
TNNI3, BCAN, LYPD2, MCC, ADCY8, SEMA3A, TSPAN15, RNF186, MUC5AC, PPBP, PPIL6, BANK1, MAMDC2, TST, SLC4A5, PPP1R14C, NR3C2, INMT, S100G, TRIL, OLFML2A, EDN3, ABI3BP, ACE2, GP2,
ACSS1, DAPK2, SLC6A4, TPPP, CFTR, MB, PDE8B, TBATA, ECM2, AR, COX7A1, TPPP3, REPS2, CST8, PIGR, APLNR, BMPR1B, APLN, ATP7B, CYP1A1, ACOXL, TBC1D30, ATP6V1C2, RNF144A, CXCR5,
KLF15, PHACTR1, ARHGEF38, TFCP2L1, NAALADL2, BAMBI, ATP6V1B1, ALDH6A1, CYTL1, PRMT8, AKAP5, CLCA3P, SERPINB10, KCNA2, LRRC26, MIR568, GSTM1, CHAD, STMN2, SLC5A12, VNN3P, CPM, TMEM100, SLC16A11, SLC10A5,
TCEAL1, PGLYRP1, PCOLCE2, MAP3K20, ITPRID1, EDNRB, ABLIM3, NRN1, TCF21, RAB6B, SCN3A, TACR1, TSTD2, VIPR2, COLGALT2, CDH16, IGFBP3, PLA2G1B, FAM124B, NPR3, TFF2, NR2F6, FCMR, CAVIN2, RASGRP3,
PLA2G2D, EPM2A, TMEM45B, RMDN2, BMP6, HOPX, NPW, GMNC, MME, HILPDA, NR1D1, NCKAP5, ITIH5, LRAT, MYL7, RASGRF2, FIBIN, ST6GALNAC3, KRT79, SCGB1C1, CADM1, GLYCAM1, MET, CD79B, ITIH4,
ADGRE4P, COX8BP, SLC38A5, IGHG3, ITGA8, LRP3, FGFR4, MAOB, SLC38A4, SMAD9, RGS13, NAV2, TMEM132D, MYL4, MYH7, IGKC, FGF1, POF1B, MMP15, CPED1, COLQ, ADRA1A, FAIM2, FMO5, CNKSR2,
HMGCS2, OGN, GLP1R, LIMCH1, TSPAN12, CYP39A1, PTGFR, DPEP1, MS4A1, FGFR2, GRIA1, FMO3, ABCA5, BEX1, LDHB, HYKK, SLC4A1, CHRDL1, LGI3, TMEFF2, SCGB3A1, MYCT1, MUC5B, IGFBP6, CDKL5,
FBXL13, TSPAN18, SLC19A3, PON1, LEPR, FABP1, GLB1L3, KCNJ13, CALCOCO1, BEX4, AGMO, SCUBE2, CDH13, PLCE1, IRS1, OCIAD2, LAMA3, AASS, KCNK2, TINAG, SLCO4C1, RTKN2, IRX2, THBS3, LTBP4,
ALAS2

Experiment: FOSL1 KO MOUSE GSE43695 CREEDSID GENE 2301 DOWN
